BRD-K27354087
Homo sapiens, Harmonizome dataset LINCS L1000 CMAP Chemical Perturbation Consensus Signatures

Set type: small molecule perturbation
Association: gene-small molecule associations by differential expression of gene following small molecule perturbation
Measurement: gene expression by L1000 assay

Increased expression (206):
PCYOX1L, HSD17B4, AAMDC, DDX60, BTF3P11, NBR1, IL15, MARK4, DBP, FOCAD, ITPR2, PBX3, VPS13B, CDC42EP4, DPP4, LUM, MAP3K5, PLPPR4, RSF1, ATRN, RGS9, ADAR, PRKCI, CCNA1, SSBP2,
CCL27, ANKRD27, IFI30, HLTF, LGALS3BP, TLR7, GNPAT, HEG1, INTS8, SLC1A1, FHOD3, ARHGAP28, TMOD1, GSTA4, RECK, RAP1A, ATP10D, AGL, IK, SLC25A23, SMC3, GOLGA2P5, SPARC, KDM3B, SSBP3,
IGSF3, FLT3LG, LRRN3, ABCA1, ROR1, UNC5C, ASAP3, MEIS1, DEPTOR, SLAMF1, DPYD, ATF7IP, PRSS12, TDO2, ALAD, ARL6IP5, LCP1, CD47, FOXN3, IFIT1, TCAF1, PRPH, IFIH1, TSPAN12, UBE2Q1,
HSDL2, GBP1, JCAD, SGMS1, NAGA, ELF2, DMD, ANKRD13C-DT, SKIC3, ALDH7A1, CDKN2A, ST6GALNAC5, GIMAP6, SNTB1, HIGD2A, UBR5, SMARCA5, LOXL1, MAP4K2, PFKM, ITGB2, PLAAT4, ABCA8, IDH1, RGN,
KIDINS220, IFI44, HCN2, WNT5A, BMPR2, PPP2R2B, ATP2B4, IL2RG, DAG1, ENDOD1, COL4A1, PARVA, AVIL, C1QTNF1, SERPING1, CCDC28B, KIF2C, STK3, GPR107, ALDH6A1, PJA2, PTBP3, BBS1, PTTG1IP, XAF1,
PREPL, STAC, DEPP1, GCDH, RBPMS, RAD21, PRRC1, ATP7A, TSC1, SORL1, HSD17B6, OAS2, GPR183, RHOT1, PHACTR1, DDX25, POMT1, NR3C2, NIPAL3, GLT8D1, ARL4D, LIPG, NTRK1, CSNK1A1, BCKDHA,
LAMB4, TRMT112, HADHB, TM9SF4, ASTN2, ZMYM3, SYT11, CD69, SLC35E2B, COL3A1, KCNQ1, DOK4, LRRC8D, ASCC3, CEP70, ANKS1B, AKAP6, IFT140, DENND2B, GATM, RORA, TLE4, LNPEP, CLNS1A, ABCB9,
RPRD1A, CD300A, HAND1, VGLL3, KIF20A, TARDBP, RUNX1T1, SPG21, SNPH, GLI3, PRMT2IP, UNC119B, ACHE, MEST, DDX11, CMAHP, IFI16, MN1, EMC2, TENM3, SYBU, CTNND1, RTN2, ADH1B, PPFIBP1,
ZNF217, FCHSD2, ORC3, FAM193B, CBX1, CEP55

Decreased expression (261):
MSRA TGFA RNF185 ADGRA3 UTP14A FOSL1 DPY19L1P1 SLC5A2 SLC17A7 RXYLT1 SCAND2P DGCR5 GPD1 CCDC59 ISG20 KIF5C FGFR1 AQP7 TEX10 SLC27A2 ELF5 KRTAP5-8 STK32B CAMP GJA4
DENND2D TFF3 ODR4 IGF2BP3 MCTP1 MAP6D1 PDE4C FRAS1 PHC2 NOP14 MTG1 PIGL RBFA DDX10 SLIT1 KLHDC4 PTPN18 COQ7 TXNRD3 TIAM2 KIR3DL1 TWNK ETV1 TRMT2B SNRPA1
BPI ZNF593 SDF2L1 MRPL52 CCNJ MYC MANF DCP1A PDE3B RGS6 ARPC5L KLK12 KRT36 SPINT3 GPN2 WDR43 XPA GCFC2 DGUOK CEACAM8 METTL22 STAMBP PER2 COL4A6 IL22
GUF1 DUSP13B DEFA4 SLC35G2 DIDO1 NFYC AMD1 TPSG1 DERL2 SAP30BP CHAD CIDEC KIF5A LONRF3 NETO2 PNP LIF TBC1D30 SLC22A6 ADCK2 KRT37 NDUFB2-AS1 NPM3 SCUBE2 METTL1
DMP1 BAIAP2L2 OSGIN2 TMEM151B SLCO4A1 LINC01565 PRY BATF INPP1 RPIA QTRT2 DNAJC2 RBMX2 DKK1 LINC01587 TCF25 CRYBB2P1 MSX1 SLC20A1 DNAJC10 PIGB APRT MEPE POP7 KIFC3
PRDM13 CEACAM4 PSMD7 H2AC8 PVT1 DNAAF8 NXPH3 HOMER1 SUB1 PTRH2 TMEM268 TNN PRG2 GRIN2B CHRDL1 FCGRT CLDN15 ZNF771 CD209 PPP4R3B TAOK1 ADCY3 TOE1 METTL9 AMPH
POLR3C DNAJA4 CHMP6 TNFRSF12A DNAJB12 STX18 SLC25A37 NEURL1 LAMA1 PCDHGA9 SPHK1 CX3CL1 EXOG NT5DC3 KCNA4 TRAPPC14 YWHAH-AS1 COL9A3 COA7 KIAA0319L SFT2D2 DCTPP1 CACYBP RHPN1-AS1 IL5RA
PUM3 HPCAL1 GNPDA1 TMEM208 ADAT1 IDI2-AS1 SLA PNLIPRP1 C10orf95 IRX4 FZD8 EPS8 TFF1 SRSF6 OR1A1 DDX21 CABP5 ARSB NPAS2 ANKRD40 AXIN1 TCN1 AKAP8 MYO19 PKP3
PKP1 ABCC2 MMP9 CD63 CHMP3 S100A12 NOC3L ARF6 SLC25A38 CRHR2 KIR2DL1 MCRS1 STRA6 SYT1 CD83 TRIP13 EMC8 FAM204A HOXA10 PHLDA1 MCM9 AGR2 PPRC1 VARS1 ADGRG3
MS4A3 TPD52L2 NIT2 BRD9 CCT6B CD5 BMP6 TMEM33 MC5R YEATS4 NUBP1 SPIN2A ASIP KRT33B SNORA21 BUD23 NPY5R ISLR DDN CRTAM SEMA4F CLBA1 NRN1 TNMD PDLIM5
ADRB3 TRPV5 PCDHGB5 GALR3 ALOX12 B4GALNT1 OGN DUSP6 SLC30A3 SRRD TTC19
